Compound: chlorcyclizine
Species: Homo sapiens
Database: DSigDB
Evidence: expression signature from Connectivity Map microarrays

Up in MCF7 cells (10):
ATF3, DDIT3, EGR1, FOS, GDF15, IFIT1, MAFF, OASL, RIGI, TNFAIP3

Up in PC3 cells (2):
- HERPUD1 (homocysteine inducible ER protein with ubiquitin like domain 1)
- HSPA5 (heat shock protein family A (Hsp70) member 5)
